Set: CPC006 DV90 6H-arachidonyl trifluoro-methyl ketone-80.0
Species: Homo sapiens
Database: Enrichr library LINCS L1000 Chem Pert
Set type: genes differentially expressed after treatment with a drug or compound
Resource: https://clue.io/

Up-regulated or higher (93):
- SOS2 (SOS Ras/Rho guanine nucleotide exchange factor 2)
- FASTKD5 (FASTK mitochondrial RNA regulator 5)
- BRD3OS (BRD3 opposite strand)
- AVEN (apoptosis and caspase activation inhibitor)
- PPP1CC (protein phosphatase 1 catalytic subunit gamma)
- NPHS1 (NPHS1 adhesion molecule, nephrin)
- PDE4DIP (phosphodiesterase 4D interacting protein)
- UBQLN2 (ubiquilin 2)
- ZNF407 (zinc finger protein 407)
- EPAS1 (endothelial PAS domain protein 1)
- SFI1 (SFI1 centrin binding protein)
- ATXN10 (ataxin 10)
- HEMK1 (HemK methyltransferase 1, mitochondrial release factors N(5)-glutamine)
- LAP3 (leucine aminopeptidase 3)
- ODR4 (odr-4 GPCR localization factor homolog)
- CLEC16A (C-type lectin domain containing 16A)
- TCF12 (transcription factor 12)
- PTK2B (protein tyrosine kinase 2 beta)
- ATXN2L (ataxin 2 like)
- CETN1 (centrin 1)
- NREP (neuronal regeneration related protein)
- NPRL3 (NPR3 like, GATOR1 complex subunit)
- AURKA (aurora kinase A)
- COPZ2 (coat protein complex I subunit zeta 2)
- ARL6IP1 (ARL6 interacting reticulophagy regulator 1)
- DYSF (dysferlin)
- CCL25 (C-C motif chemokine ligand 25)
- ITPR3 (inositol 1,4,5-trisphosphate receptor type 3)
- ABCB6 (ATP binding cassette subfamily B member 6 (LAN blood group))
- HAX1 (HCLS1 associated protein X-1)
- PRCP (prolylcarboxypeptidase)
- C11orf71 (chromosome 11 open reading frame 71)
- PHGDH (phosphoglycerate dehydrogenase)
- CMAS (cytidine monophosphate N-acetylneuraminic acid synthetase)
- KERA (keratocan)
- DUT (deoxyuridine triphosphatase)
- ALOX5AP (arachidonate 5-lipoxygenase activating protein)
- GOLGA2 (golgin A2)
- JPT2 (Jupiter microtubule associated homolog 2)
- GPR22 (G protein-coupled receptor 22)
- KRT10 (keratin 10)
- HNF4G (hepatocyte nuclear factor 4 gamma)
- KCND3 (potassium voltage-gated channel subfamily D member 3)
- NRTN (neurturin)
- IL12A (interleukin 12A)
- CENPC (centromere protein C)
- TLL2 (tolloid like 2)
- PPP2R5C (protein phosphatase 2 regulatory subunit B'gamma)
- HLTF (helicase like transcription factor)
- ZNF329 (zinc finger protein 329)
- ITGBL1 (integrin subunit beta like 1)
- PGM1 (phosphoglucomutase 1)
- UTP14A (UTP14A small subunit processome component)
- LHX1 (LIM homeobox 1)
- CD55 (CD55 molecule (Cromer blood group))
- CEP85 (centrosomal protein 85)
- LHFPL6 (LHFPL tetraspan subfamily member 6)
- HAUS5 (HAUS augmin like complex subunit 5)
- NRIP3 (nuclear receptor interacting protein 3)
- AKAP9 (A-kinase anchoring protein 9)
- OR10H2 (olfactory receptor family 10 subfamily H member 2)
- SH3BP5 (SH3 domain binding protein 5)
- ZNF586 (zinc finger protein 586)
- MELK (maternal embryonic leucine zipper kinase)
- DDX31 (DEAD-box helicase 31)
- CD44 (CD44 molecule (IN blood group))
- HSPG2 (heparan sulfate proteoglycan 2)
- PNOC (prepronociceptin)
- CUL9 (cullin 9)
- CAPN10 (calpain 10)
- BSPRY (B-box and SPRY domain containing)
- ATP6V0A1 (ATPase H+ transporting V0 subunit a1)
- PTMA (prothymosin alpha)
- FOXC2 (forkhead box C2)
- CCDC59 (coiled-coil domain containing 59)
- ANKRA2 (ankyrin repeat family A member 2)
- SLC27A3 (solute carrier family 27 member 3)
- CD4 (CD4 molecule)
- IFT74 (intraflagellar transport 74)
- LAMP2 (lysosome associated membrane protein 2)
- ATAD2 (ATPase family AAA domain containing 2)
- ADH5 (alcohol dehydrogenase 5 (class III), chi polypeptide)
- ITGB4 (integrin subunit beta 4)
- EFCAB11 (EF-hand calcium binding domain 11)
- PPP2R5B (protein phosphatase 2 regulatory subunit B'beta)
- VAMP4 (vesicle associated membrane protein 4)
- ELF5 (E74 like ETS transcription factor 5)
- HLF (HLF transcription factor, PAR bZIP family member)
- CHRD (chordin)
- DICER1 (dicer 1, ribonuclease III)
- HSP90B1 (heat shock protein 90 beta family member 1)
- PPFIBP2 (PPFIB scaffold protein 2)
- HBB (hemoglobin subunit beta)

Down-regulated or lower (34):
ADAM28, AIMP2, AQP1, ASIC3, ATXN10, ATXN7L1, BNC2, CASP3, CD47, CEP83, CHD3, COPB2, CPNE6, CTRB2, DEPDC5, DIDO1, DSP, EHD1, ELK4, FTSJ1, GINS1, HTR3A, IFNA2, IL16, KIT,
LDAH, PAK6, PHKB, PLOD3, PSME2, RUSF1, TCEA2, TLE1, UBR7
